CPC006 MDST8 6H-ct-200783-10.0
Homo sapiens, Enrichr library LINCS L1000 Chem Pert

Set type: genes differentially expressed after treatment with a drug or compound
Resource: https://clue.io/

Up-regulated or higher (128):
EPOR, CLCNKB, DCTN5, CDHR1, ODR4, HAVCR1, GRIK1, ADAMTS8, SEC61A2, CDC42, ANKRA2, GRID2, GNA15, P4HA2, ATAD2, EML3, MELK, CLEC16A, NR0B2, NRG1, POLD4, DTNA, ISG20L2, SLC27A3, MAP3K7,
BBX, ENTREP3, LMO4, ATP6V0A1, DICER1, PLS1, GRK6, GSTM1, RAD50, DBH, C5, APAF1, GAPDH, BTF3P11, STX1A, ARG2, TJAP1, TAF4, PHGDH, DNTTIP2, CRY2, PRAF2, RBM15B, ABHD2, HCG4B,
MLNR, AKAP9, ASRGL1, CORO1A, PPP2R2D, NPRL3, ZNF586, HNRNPH2, PTK2B, DTNB, PLCB3, FASTKD1, ATP2B2, PCDH7, MTHFD2, DPT, HSP90B1, KCNK10, DCLK1, RITA1, CCR1, DMAC2, ZCCHC24, PGRMC1, HHLA1,
SNTB2, BRD3OS, NPY, GOSR1, CRTC3, ADCK2, SQOR, MFNG, ERLIN1, MNAT1, BSPRY, HLA-DQB1, C6orf62, CASP1, LOX, AURKA, HHEX, CYLD, AMZ2, ZNF10, LOXL1, ANXA2P2, CORIN, ADH5, AAK1,
MBNL1, CCDC144A, IGHM, HEY1, HSPH1, LMX1B, ANO2, DAP, ALDH1A3, RRAGA, CDC45, IFT74, CCL25, JMJD7, SASH3, PRB1, HERC6, FBXO9, DRD4, FKSG49, ALDOB, GAR1, CD163, NREP, FOXC2,
UBE2C, FBXL6, UBQLN2

Down-regulated or lower (83):
- ABCC6 (ATP binding cassette subfamily C member 6)
- ABCF2 (ATP binding cassette subfamily F member 2)
- ADRB3 (adrenoceptor beta 3)
- AGBL2 (AGBL carboxypeptidase 2)
- AHCYL2 (adenosylhomocysteinase like 2)
- AHR (aryl hydrocarbon receptor)
- ALOX5AP (arachidonate 5-lipoxygenase activating protein)
- ARFRP1 (ARF related protein 1)
- ARID5B (AT-rich interaction domain 5B)
- ARL1 (ARF like GTPase 1)
- ASGR2 (asialoglycoprotein receptor 2)
- ATF1 (activating transcription factor 1)
- ATP1A1 (ATPase Na+/K+ transporting subunit alpha 1)
- ATP6V1F (ATPase H+ transporting V1 subunit F)
- B4GALT1 (beta-1,4-galactosyltransferase 1)
- BAHCC1 (BAH domain and coiled-coil containing 1)
- BBS10 (Bardet-Biedl syndrome 10)
- BEND5 (BEN domain containing 5)
- BRCA2 (BRCA2 DNA repair associated)
- CALCRL (calcitonin receptor like receptor)
- CCDC181 (coiled-coil domain containing 181)
- CD3G (CD3 gamma subunit of T-cell receptor complex)
- CEP85 (centrosomal protein 85)
- CFLAR (CASP8 and FADD like apoptosis regulator)
- CHD8 (chromodomain helicase DNA binding protein 8)
- CHN2 (chimerin 2)
- CLN3 (CLN3 lysosomal/endosomal transmembrane protein, battenin)
- CRYZ (crystallin zeta)
- CSH1 (chorionic somatomammotropin hormone 1)
- CTRL (chymotrypsin like)
- CYFIP2 (cytoplasmic FMR1 interacting protein 2)
- DCAF8 (DDB1 and CUL4 associated factor 8)
- DHX29 (DExH-box helicase 29)
- DIPK2B (divergent protein kinase domain 2B)
- DLEC1 (DLEC1 cilia and flagella associated protein)
- DOCK9 (dedicator of cytokinesis 9)
- EPM2A (EPM2A glucan phosphatase, laforin)
- GABRB3 (gamma-aminobutyric acid type A receptor subunit beta3)
- GUF1 (GTP binding elongation factor GUF1)
- H3C8 (H3 clustered histone 8)
- HIF1A (hypoxia inducible factor 1 subunit alpha)
- HLA-DRA (major histocompatibility complex, class II, DR alpha)
- HNRNPH3 (heterogeneous nuclear ribonucleoprotein H3)
- HTR3A (5-hydroxytryptamine receptor 3A)
- HUS1 (HUS1 checkpoint clamp component)
- IDH3A (isocitrate dehydrogenase (NAD(+)) 3 catalytic subunit alpha)
- IL16 (interleukin 16)
- IREB2 (iron responsive element binding protein 2)
- JPT2 (Jupiter microtubule associated homolog 2)
- KIR3DL1 (killer cell immunoglobulin like receptor, three Ig domains and long cytoplasmic tail 1)
- MBOAT7 (membrane bound acylglycerophosphatidylinositol O-acyltransferase MBOAT7)
- MFSD1 (major facilitator superfamily domain containing 1)
- NALF2 (NALCN channel auxiliary factor 2)
- NOTCH1 (notch receptor 1)
- NRF1 (nuclear respiratory factor 1)
- NRSN2 (neurensin 2)
- NRTN (neurturin)
- OR10J1 (olfactory receptor family 10 subfamily J member 1)
- P2RY14 (purinergic receptor P2Y14)
- P2RY2 (purinergic receptor P2Y2)
- PPP2R5D (protein phosphatase 2 regulatory subunit B'delta)
- PSMG1 (proteasome assembly chaperone 1)
- PYGL (glycogen phosphorylase L)
- RADX (RPA1 related single stranded DNA binding protein, X-linked)
- RBCK1 (RANBP2-type and C3HC4-type zinc finger containing 1)
- RMC1 (regulator of MON1-CCZ1)
- RPP38 (ribonuclease P/MRP subunit p38)
- RPS6KA1 (ribosomal protein S6 kinase A1)
- SH3BP5 (SH3 domain binding protein 5)
- SLC5A6 (solute carrier family 5 member 6)
- TALDO1 (transaldolase 1)
- TANC2 (tetratricopeptide repeat, ankyrin repeat and coiled-coil containing 2)
- XBP1 (X-box binding protein 1)
- ZNF148 (zinc finger protein 148)
- ZNF783 (zinc finger protein 783)
- ZNF787 (zinc finger protein 787)
- ZNF79 (zinc finger protein 79)
- ZNHIT2 (zinc finger HIT-type containing 2)
- ZNHIT3 (zinc finger HIT-type containing 3)
- ZNHIT6 (zinc finger HIT-type containing 6)
- ZSCAN12 (zinc finger and SCAN domain containing 12)
- ZSCAN16 (zinc finger and SCAN domain containing 16)
- ZYX (zyxin)
